Organism: Homo sapiens
Source: Harmonizome dataset NIBR DRUG-seq U2OS MoA Box Gene Expression Profiles
Set type: drug perturbation
Association: gene-drug perturbation associations by differential expression of gene following drug perturbation
Measurement: gene expression by RNA-seq

Increased expression (20):
FAU, TMSB10, CRYAB, UBA52, LSM7, POLR2L, PHPT1, RPS15, APRT, SMIM29, LAMTOR4, C19orf33, POLR2G, TUBG1, ATP6V0B, PFDN5, RPL28, MAFF, IFI27L2, SSR4

Decreased expression (6):
- KPNB1 (karyopherin subunit beta 1)
- LRRFIP1 (LRR binding FLII interacting protein 1)
- ATP6V0C (ATPase H+ transporting V0 subunit c)
- BCL3 (BCL3 transcription coactivator)
- APLP2 (amyloid beta precursor like protein 2)
- AHCYL1 (adenosylhomocysteinase like 1)

Gene list: BA-97-CI76_1uM
Dose=1uM, [(3R)-1-[2-(1,2-oxazol-3-ylamino)-2-oxoethyl]-1-azoniabicyclo[2.2.2]octan-3-yl] (2R)-2-cyclohexyl-2-hydroxy-2-phenylacetate (Novartis, 42601836)
Link: https://pubchem.ncbi.nlm.nih.gov/compound/42601836
